CPC005 A375 24H-clioquinol-10.0
Homo sapiens, Enrichr library LINCS L1000 Chem Pert

Set type: genes differentially expressed after treatment with a drug or compound
Resource: https://clue.io/

Up-regulated or higher (46):
APOE, ENTREP3, NR0B2, BNC2, ADRA1A, H4C4, ABHD2, FOXM1, TAX1BP1, EP300, ASB4, C6orf62, ELAVL2, IGHM, ARID4B, CD7, GRIK1, CHRNG, KCNK5, CTRB2, DENR, IL16, POLD4, IL17RC, ENC1,
CCL18, ARHGAP28, LOC440434, ATRX, DGCR6L, CCL5, GAPDH, TM4SF1, B3GALT1, MAPRE3, NR0B1, DPT, NALF2, BCKDHB, STXBP1, KLK3, CEP135, CYLD, ARL4A, ETF1, ANKRD12

Down-regulated or lower (29):
- CD3E (CD3 epsilon subunit of T-cell receptor complex)
- GRN (granulin precursor)
- ZWINT (ZW10 interacting kinetochore protein)
- BIRC2 (baculoviral IAP repeat containing 2)
- EPHA7 (EPH receptor A7)
- ACKR4 (atypical chemokine receptor 4)
- ASS1 (argininosuccinate synthase 1)
- HEXIM1 (HEXIM P-TEFb complex subunit 1)
- GNA15 (G protein subunit alpha 15)
- WNT7A (Wnt family member 7A)
- ZXDC (ZXD family zinc finger C)
- PAX4 (paired box 4)
- GHR (growth hormone receptor)
- ARHGAP26 (Rho GTPase activating protein 26)
- GRWD1 (glutamate rich WD repeat containing 1)
- EPS8L2 (EPS8 signaling adaptor L2)
- RFC2 (replication factor C subunit 2)
- ASMT (acetylserotonin O-methyltransferase)
- AKR1C1 (aldo-keto reductase family 1 member C1)
- APOA1 (apolipoprotein A1)
- WSB2 (WD repeat and SOCS box containing 2)
- C1orf56 (chromosome 1 open reading frame 56)
- KXD1 (KxDL motif containing 1)
- TDRD3 (tudor domain containing 3)
- PDS5A (PDS5 cohesin associated factor A)
- IGFBP1 (insulin like growth factor binding protein 1)
- ZXDB (zinc finger X-linked duplicated B)
- BEX4 (brain expressed X-linked 4)
- ZWILCH (zwilch kinetochore protein)
